# Chromanol

Organism: Homo sapiens
Source: Enrichr library LINCS L1000 Chem Pert Consensus Sigs
Set type: genes differentially expressed after treatment with a drug or compound
Resource: https://maayanlab.cloud/sigcom-lincs/#/Download

Up-regulated or higher (244):
IGFBP5, TXNDC9, MICAL2, TBC1D4, DLK1, EML3, MRPS30, NR2F1, TFF3, CCNB1, SULT1A1, CDC7, RBPMS, ABAT, AQP8, ALDH1A1, CYC1, CKB, DNAJB6, SLC1A3, SFRP4, GALNT1, BEX3, ALDH3A1, LASP1,
SPEN, IGFBP2, CCDC86, RANBP1, ESPL1, CD177, DEPDC1, CDC45, SIDT2, NR4A2, SERPINB4, TRIB2, TMSB15A, CEP55, EPCAM, TMED5, ELOVL5, KIF20A, OPN3, ABCC1, NBL1, SST, ENOSF1, PEG10, EPHX1,
PTPRN2, SLC4A4, LANCL2, GRAMD2B, CCNB2, PTP4A2, CNN3, MRPL16, COMT, DLC1, SEMA3B, SLC44A4, ENTPD4, ASCL1, FBXO11, KIF1B, TRIM8, MSLN, ATP6V1D, SNAI2, CNTNAP2, TIMELESS, MGST2, STARD7, PLK1,
AKAP12, ABCC10, TMEM127, NID1, PON2, SLC39A14, C7, SMYD2, CHMP4A, AKR7A2, TRAPPC8, SPON1, IL1R1, NDUFS1, SNRNP70, CCN2, FBXO21, NEIL3, PBK, HSPA8, SAMHD1, MATN2, LGALS3BP, DTX4, AKR1B1,
HLA-DQB1, ADGRG2, ASS1, TMEM100, THBS4, MT1E, DNAJA3, TARP, CXCL1, ACO2, TSPAN12, XYLT1, STAR, FOXO1, SERPINB3, NHERF1, MMP2, PRKAR2B, C3, DHCR24, EIF4A3, ATP5F1A, NCAM1, CREB3L1, PCNA,
CRABP2, HGSNAT, LAPTM4B, GCLM, CXCL6, UCHL1, NEO1, ID4, NXF3, TFRC, NDC80, GOLGA8A, CWH43, SSBP3, NXF1, WT1, TRRAP, ETNK1, SCNN1A, SULT1A2, TYMS, TNFRSF21, IRS2, MCCC2, CXCL12,
ITGAE, NR2F6, HMGN3, NID2, PLSCR3, CDC25B, SMC1A, PTBP1, GPRC5C, MSMB, EIF5B, VPS28, VAPA, MT1M, PTX3, GPATCH2, SHOX2, MUC16, TMT1A, MRPL58, GSTA1, BCAM, FGFR3, WDR7, CDH6,
RHOBTB3, CS, STEAP1, ADCY9, PLK2, ABCC4, CAPN2, NR2F2, CP, GOLT1B, NEFH, CCN1, SUSD4, IPO9, KCNE4, CLCA4, NXN, NUP85, MYBL1, RBP1, POLR2A, DTL, SMARCD3, PANK2, EPS8,
ABCD3, CREBBP, GREB1, MAMLD1, LCN2, E2F8, SERPINE2, ALDH3A2, LEPR, TST, MARCKSL1, CILP, TGOLN2, FAM111A, MDFIC, MLPH, POR, IARS2, TARBP1, PCK1, SLC34A2, DLGAP5, ASPM, SCGB2A1, THBS1,
IL27RA, BPIFA1, NECTIN3, ZWINT, SOX11, NEK2, TAX1BP3, EGR3, AZGP1, SELENBP1, MYOF, KLK10, CHP1, USP48, GPER1, VAMP1, FTH1, COG2, CSRP1

Down-regulated or lower (247):
ABCG1, ACKR3, ACTC1, ACTG2, ADH5, ADM, AHNAK2, AK4, AKAP1, ALCAM, ANG, ANXA3, APH1A, APOD, AQP3, AREG, ARMCX3, ARPP19, BEX4, BLNK, CA2, CALML3, CAMK2N1, CAPG, CAV1,
CCNB1IP1, CCNG2, CD37, CD59, CD9, CD99, CETN2, CKAP4, CLDND1, COL17A1, COL4A5, COL4A6, COL7A1, CORO1C, COXFA4L2, CPA3, CREB1, CRK, CRYBG1, CSRP2, CXADR, CXCL14, DAPK1, DDIT4, DDX3Y,
DENND3, DIAPH2, DKK3, DOCK4, DRAM1, DSTN, DUSP3, DYRK3, ECM1, ECPAS, EDN3, EFNA1, EIF1AY, ELK3, EMP3, ENOPH1, F13A1, F2R, F2RL1, FABP7, FAM107A, FAR2, FEZ1, FGF13, FHL1,
FLNA, FN1, FNDC3B, FRZB, FTO, FXYD2, GEM, GNA15, GNAS, GPM6A, GPM6B, GPNMB, GRB7, GUCY1A1, HAT1, HBB, HBP1, HERC5, HILPDA, HMGA1, HMOX1, HNRNPH2, HOPX, HPCAL1, IFI16,
IFI27, IFI44L, IFI6, IFIH1, IFIT1, IFIT3, IFITM1, IGBP1, IGF2BP3, IL1A, ITGA5, ITGA6, IVNS1ABP, JCHAIN, KDM5D, KLF6, KRT14, KRT17, KRT5, LAMB3, LAMP2, LCP1, LGALS1, LGALS4, LIN37,
LPIN1, LPXN, LRRC37A3, LSM5, LTBP1, LYPLA1, LYZ, MAB21L2, MAP4K4, MCL1, MGLL, MKNK1, MME, MMP7, MOXD1, MPHOSPH8, MREG, MSMO1, MXI1, MYBPC1, MYO1B, NCF2, NCKAP1L, NEBL, NETO2,
NREP, NRP1, ODC1, PAK1, PDGFA, PERP, PFDN6, PIP, PJA2, PKP1, PLAT, PLBD1, PNMA2, POLR2I, PPP1CB, PPP1R3C, PRKCQ, PROCR, PSAP, PSMD10, PTHLH, PTPRK, PWP1, R3HDM4, RAB21,
RAB5C, RAPGEF2, RDX, RFTN1, RHOH, RIPK4, RNF167, RNH1, RPS4Y1, RRAGD, RRAS2, RSAD2, RSL1D1, RSL24D1, RUBCNL, S100A8, S100A9, SASH3, SAT1, SCD, SCML1, SDC1, SEC62, SERHL2, SGPP1,
SH3BGRL, SLC31A2, SLC7A5, SNX10, SPAG9, SPARC, SPINK1, SQLE, SQOR, SRC, SRGN, ST3GAL5, STAB1, STC2, STOM, SYBU, TACSTD2, TAGLN2, TAP2, TDRD7, TEX10, TFPI, TKT, TLR2, TM2D3,
TMEM50B, TP63, TPD52, TRAF3IP2, TTF1, TUFT1, TYROBP, UBA6, UBXN7, USP9Y, VAT1, VDAC1, VWF, WDR43, WDR45, WSB1, YBX3, ZC3H15, ZNF195, ZNF232, ZNF589, ZNF91
